Organism: Homo sapiens
Source: Enrichr library LINCS L1000 Chem Pert
Set type: genes differentially expressed after treatment with a drug or compound
Resource: https://clue.io/

Up-regulated or higher (204):
ALDH1L1, NPM1, TM9SF2, GPR107, CALU, COL1A1, TAF4, ENSA, PAX4, HLTF, TNFAIP8, FAM149B1, LAMA1, WASHC3, KIF5C, RBM42, CST8, CD244, FBXL12, CEP72, LGALS4, IGF2R, AP1M2, E2F2, PHKA1,
CACNG5, AKR1B1, INO80B, CEP76, FRMPD1, OGT, NPC1, HSPG2, ALDH3A1, OR2B2, HLA-C, IL22RA1, VAV3, SIGLEC8, OR10J1, ITPR1, ENDOU, GSC2, CACNG4, PNMA2, NR3C1, TCF12, PGGT1B, JUN, ATP11A,
CLN8, FOXRED2, KDM4B, LAMB4, DNASE1L2, TMEM156, SPICE1, HEMK1, USP15, PROM1, APOE, UNC93B1, INTS3, MPIG6B, CPA2, UCP3, ADCYAP1, UBE2C, CCT8, DDX31, ALG12, CAT, MAP7D1, LOC100505650, CLU,
MIA2, EPHA3, KBTBD2, HIGD1B, HEBP1, DTX2, CPD, HLF, CCND2, CDHR1, GJB3, PKP3, KCNJ5, CCL25, ACSF2, JPT2, CDKN3, DDX28, PRKAG2, POP4, LMO4, IDUA, WASHC4, COX7C, BAP1,
MAIP1, HIGD2A, TBC1D1, EOLA1, CCR9, CAPG, HNF4G, ARHGEF3, DDB1, ERAP1, CFH, BAHCC1, NRG1, ANP32A, ARHGAP28, PMM2, AASS, CTBP2, OTULINL, APEH, GFAP, LSM14A, C11ORF48, ATP2B1, KIF2C,
BNC2, HDC, PIP, FAM53C, PKLR, FSCN1, CDH3, ALDH3A2, ADRA2A, HUS1, ATP11B, CDK4, HSD17B11, ASRGL1, PRDX2, VWA7, ESR1, SORBS3, IKBKB, DLG4, AFF1, NUSAP1, TIMP3, CCL18, CGGBP1,
RENBP, DNAI2, IRS4, ATAD2, DNAH9, EDEM3, CAPZA2, DPM2, LDOC1, AKAP13, DCAF10, KAT7, ABCF2, CCDC106, IL21R, CEP68, GABRB3, OAT, LDB1, IKBKE, SH3BP5, CREB1, CMAS, ACTG1, NALF1,
CDC14A, AP2S1, C5, ADRA2B, ST8SIA3, KHDRBS3, PLCE1, ASMTL, GZMA, TCERG1, KAZALD1, PRPSAP2, C2CD3, DCAF11, CDKN2D, DDIT4, ERLIN1, PTMA, UBQLN2, PTPN22, PIP4K2A, CHRNA9, CD99, ADCY2, MAP3K7,
ASB4, ADH5, IGFALS, CAPN10

Down-regulated or lower (180):
ABCD1, ABHD5, ACAA1, ACOT7, ACRV1, ACTL7A, ACTR5, ADAMTS2, ADAMTS7, ADCY1, ADD3, ADGRA2, ADGRE3, ADK, ADO, AGGF1, AJAP1, AKAP1, AKR1C1, ALDOA, AMH, AMOT, ANAPC2, AP3S2, AP4S1,
APAF1, APPBP2, ARAP3, ARFIP1, ARL1, ARL6IP4, ARMCX5, ASB1, ATP6V1D, ATRN, ATXN7L1, AURKA, BDH1, BTN3A1, CACFD1, CACNA1I, CACNA1S, CACNG2, CALM1, CALM3, CALU, CASK, CCL22, CCNA2, CD164,
CD320, CD47, CD84, CD86, CDC123, CDC14A, CDC16, CDC25A, CDH1, CDH2, CDK10, CDKL5, CETP, CHL1, CHST3, CLDN11, CLEC1B, CLIC3, CLIC4, CLPP, CMA1, CNN3, COL4A6, COL5A1, COPB2,
COX11, CRB1, CREBBP, CRK, CRYAB, CRYBB1, CRYZ, CTTN, CYP1A1, DAXX, DDX3X, DEGS1, DEK, DHX34, DNAJB1, DOT1L, DSC2, DYNLL1, EBP, ECEL1, EFCAB14, EGFL6, EGFR, ELMO1, ELOVL5,
EPB41L1, EPHA4, ETV6, EXOSC2, FAM135A, FBN1, FBXW4P1, FCAR, FDPS, FERMT2, FOLH1, FPGT, GAB2, GALR3, GAPDH, GART, GFPT1, GMIP, GNAQ, GOLGB1, GPATCH8, GPX7, GTF2E2, GTF2H4, GTPBP4,
GUCY1A2, H1-1, H2AC8, H2BC12, HELZ, HGC6.3, HROB, IFNA2, IKBKE, IL1B, IL6, JMJD6, KIF14, KIFBP, KPLCE, LAMA3, LSR, MACF1, MAPKAPK2, MYL9, NENF, NRAS, NUP133, NUS1P3, OPLAH,
OXCT1, PAICS, PCM1, PIK3R4, PLCB3, POLG2, PRKACA, PSME2, PTK2, RAB27A, RAB31, RBM6, RECK, RPL39L, RPN1, RPS6, RXYLT1, SACK1E, SESN1, SPAG7, STAT5B, TENT4A, TGFBR2, TIMM17B, TRIM2,
UBE2L6, WASF3, ZDHHC6, ZNF862, ZSCAN2

Gene list: CPC006 HT29 24H-ym-155-0.31
